# FASTK

Organism: Homo sapiens
Source: Harmonizome dataset LINCS L1000 CMAP CRISPR Knockout Consensus Signatures
Set type: gene perturbation
Association: gene-gene associations by differential expression of gene A following perturbation of gene B
Measurement: gene expression by L1000 assay

Fas-activated serine/threonine kinase. The protein encoded by this gene is a member of the serine/threonine protein kinase family. This kinase was shown to be activated rapidly during Fas-mediated apoptosis in Jurkat cells. In response to Fas receptor ligation, it phosphorylates TIA1, an apoptosis-promoting nuclear RNA-binding protein. The encoded protein is a strong inducer of lymphocyte apoptosis. Two transcript variants encoding different isoforms have been found for this gene. Other variants exist, but their full-length natures have not yet been determined. [provided by RefSeq, Jul 2008] (NCBI Entrez Gene Database, 10922)

Increased expression (250):
LTF, GABRP, RARRES1, SERPINA3, FABP4, F3, PCNA, IKBKE, KRT15, PDE4B, S100A8, PLIN1, CD59, ALDH1A1, HEY1, FABP7, AKAP12, TM4SF1, BBOX1, FCGBP, FHL1, C3, PI3, SLC5A6, S100A9,
TFF1, SCGB2A2, SCGB2A1, DKK1, MYBPC1, PROM1, ADM, BAMBI, PADI2, ADIPOQ, SOX9, NTRK2, IFITM3, DRC9, CXCL12, SFRP1, KRT23, TIMP4, RFTN1, MIA, OPHN1, S100P, SRPX, MME, ZIC1,
S100A7, RELB, MGP, SERPINB1, TCN1, ID3, GMDS, STOM, CXCL5, EDN3, COG7, SYNE3, CD36, KLF2, ACTA2, RPL14, ADH1B, ABCA8, IMPDH2, ARID4A, ALDH1A3, ARHGEF6, FABP5, PCK1, SCGB1D2,
CYTL1, HMGA1, PODXL, DHRS3, ACTG2, POSTN, CFI, DEPP1, ARMCX1, IGFBP6, SYNM, OXA1L, WEE1, LCP1, PAMR1, MT1HL1, BAALC, CDC42, ETHE1, HCLS1, KLF4, NPY1R, LGALS13, MT1H, YTHDF1,
ATP9A, ABLIM1, MT2A, DOK5, FXYD3, MUC5AC, SAT1, OXTR, TMEM230, ARHGDIB, CLDN10, POLR2D, CAMK2N1, GLUL, MT1X, KANK1, PIP, EMP1, PLIN3, PALMD, LMO2, GYPC, ATP1A2, MAFF, FMO2,
SPRR3, IVNS1ABP, PLPBP, PDE8B, APOD, SMAD3, PDK4, SERPINB5, SCD5, TFPI, IFRD2, CEMIP, RPS14P3, PRRX1, ABCG2, SCRG1, RCAN1, ADH1C, ADAMTS5, ROPN1B, SOX10, RBBP4, SLC6A14, TLR4, CYFIP1,
DTNA, CHMP1B, FAR2, ALDH9A1, RGS10, NT5E, TNFSF10, RNASET2, BTF3P11, KCNN4, KRT14, ADD3, MT1E, BCL2A1, SLC2A10, PCOLCE2, PSCA, KRT7, MLF1, PHLDA1, EYA2, LXN, MMP1, KRT13, FN1,
GPX4, KRT5, RGS4, PITX3, SRGN, CYBA, ID1, ANG, EIF5A, NRN1, GPX3, SNCAIP, TNC, ANXA2P2, HOXA5, ZFP36L2, SERPINB6, TCIM, ADIRF, KCNJ2, MUC5B, VIM, IL17RB, NDRG2, GRB7,
CD14, ASH2L, CRYAB, ANPEP, SET, IL1RN, MT1G, TRPS1, FGF13, DPH5, ODAM, IFITM2, PMP2, TPM2, ANXA2, EPS8, PBX1, CHST15, LGMN, ELF5, DLK1, ICAM2, PRMT1, GRIA2, IER5,
SNCA, HTRA1, CLU, GAP43, AKAP1, MRPS16, PRNP, TCTN2, TCF7L2, EIF3I, VILL, DCHS1, SNRPB, LYZ, PLCB1, SORBS1, BHLHE41, CALR, MAB21L1, MEOX2, SAV1, CRABP1, SERPINB9, FXYD5, CLCA4

Decreased expression (249):
PCP4, WT1, SEMA3C, SLC38A1, SPINK1, GLS, NFATC3, TPSAB1, QPCT, CADM1, COL11A1, CYP4B1, MMP2, HPGD, CCNB1, ASS1, DEGS1, PDE10A, CYFIP2, TTC39A, TRIB3, SRD5A1, BRD4, NDNF, ALOX5,
LEF1, GAB2, STK26, CHKB, SFTPC, NIT1, WWC3, SLC7A8, TMEM131, SC5D, LSM5, THY1, EIF1AY, LPCAT1, TGFBI, GAS6, RARRES2, CAMKK2, TARS1, MICAL2, SPON2, HPN, ANKRD10, LAMP5, SLC3A1,
COL14A1, CDC42EP3, SLC25A46, CEACAM6, SLC2A1, NXN, TENT4A, TNS1, SERPINI1, BCAT2, COL4A3, LIMCH1, CBS, CYP2B6, DACH1, CTSH, SERINC5, RABEP2, DGS2, GLB1L2, VEGFA, ELN, NMU, HYOU1, TXNDC9,
KCNK3, SPTAN1, S100A2, GLS2, SLIT2, PI4KA, PCDH17, MAML1, FZD2, ASNS, MGRN1, SFTPB, DDIT3, CUX1, CXCL13, PDE8A, ESYT1, SIRT3, MFAP4, STAT1, HMGB3, PNOC, COL4A5, CTNNAL1, ITPR1,
SFTPA2, LBH, TSPYL5, MBTPS1, TUBA4A, AGRN, PHACTR2, IL7R, NPTN, TRIO, TMEM106B, ANK2, ABCA3, CDC45, MARCHF8, UCHL1, CD2AP, NUMA1, PRKCZ, HAUS3, FZD5, PELO, NEFH, PGGHG, COL5A1,
LAMP3, PON3, DHCR24, ICE1, KCNS3, KIF2A, ABCC4, GUCY1A1, STAG2, CCN3, SEC62, TCF21, ENC1, PAEP, COL4A2, EPHX1, FAAH, KIF5B, CDIPT, CPA3, UBR4, ALDH1A2, TGM2, BANK1, LRP12,
GTPBP2, EGLN3, SARAF, PLAGL1, ZNF12, HSPB8, DNAJB14, EIF4G1, MAEA, CERS6, CIT, SMARCC2, CUL7, ZDHHC11, FRY, ANKRD11, HEPH, IL11RA, PMCH, SHMT2, COBLL1, TPST2, AGPAT5, NDRG1, ADAR,
PFKP, PANK3, FBLN1, CKAP2, C11orf24, CHN1, KRT1, CCS, CLEC16A, TBC1D9B, MICAL3, NBL1, SORD, MATN2, SDHAP1, AOPEP, PTGER3, ACOT7, MAD2L1, ADCY9, KLF13, PFDN4, DTX4, IRF7, CCL4,
MAPK8IP3, CRISPLD2, PDPK1, PUF60, PRKCB, NCAM1, RAB5B, GARS1, MED13, PDLIM7, HSPA4L, KANK2, ANXA3, STIP1, WASHC4, SCUBE2, KIF1A, UVRAG, DROSHA, FCER2, EGFL6, FGG, FIP1L1, CH25H, CD46,
ABCB6, TNFRSF21, PTGER4, DCP2, ATP2A3, USP47, RBCK1, DPY19L1, SMTN, NBPF10, PRPF40A, GNMT, CHST12, SNAP29, KDM5D, CALCA, ELF4, KLHDC10, IQCE, TAX1BP1, EPHB2, SCG5, ADD1, ADGRF5

Link: https://ncbi.nlm.nih.gov/gene/10922
